# SB-206553

Organism: Homo sapiens
Source: Enrichr library LINCS L1000 Chem Pert Consensus Sigs
Set type: genes differentially expressed after treatment with a drug or compound
Resource: https://maayanlab.cloud/sigcom-lincs/#/Download

Up-regulated or higher (244):
ACSL1, ACSL5, ACTN1, ADCY2, AK1, ANOS1, AP2S1, APPL2, ARF3, ARG1, ARPP21, ASPN, BBOX1, BEX1, BHLHE41, BTBD3, C1QA, C1QB, C5AR1, CA12, CA2, CAPNS1, CCDC6, CCNA2, CCNE1,
CD14, CD163, CD200, CDC6, CDK2AP1, CDK4, CDKN2C, CEACAM6, CEACAM8, CEMIP, CHI3L1, CHST2, CIAO3, CIT, CKB, COL5A1, COL5A2, CORO1C, COTL1, COXFA4L2, CP, CRK, CRYM, CXCL12, CXCL13,
CXCL9, CYFIP1, DBP, DGKZ, DLD, DLGAP5, DNAJA3, DUSP2, DYRK2, E2F8, EFNB3, EMX2, ENDOD1, ESRP1, EXOC5, EXPH5, F12, FABP7, FAP, FBXW7, FCER1A, FCER1G, FCN1, FKBP1A, FOXG1,
GALNT1, GANAB, GOLIM4, GPHN, GRB14, GTF2I, GUCY1A1, HCK, HDGF, HLA-DMB, HLA-DQB1, HOOK2, HOXA10, HOXB7, HPCAL1, HPGD, HPN, HRAS, HSD17B6, IDO1, IFI30, IFRD2, IMPA2, INHBA, IRF8,
ITGA6, ITGAM, ITGB2, JMJD6, KBTBD11, KDR, KIF20A, KLF5, KLF9, KLHDC3, LDB2, LGALS2, LILRB3, LMAN1, LMNB1, LOX, LRRC17, LYZ, MAFB, MAP2K1, MAP7, MAPK1, MARCKS, MARCKSL1, MCM10,
MEX3D, MLF2, MMP9, MNDA, MS4A6A, MSL1, MSX1, MTHFD1, MUC5B, MYBPC1, MYH10, MYH2, MYL1, NDC80, NDRG2, NFATC3, NIPA2, NME4, NMU, NNMT, NPM3, NR1D2, NREP, NRGN, NUAK1,
NUPR1, NUSAP1, OIP5, ORC1, PAK1, PAN2, PAWR, PCNT, PDAP1, PDLIM2, PDP1, PGGHG, PLBD1, PODXL, POLE2, PON3, POSTN, POU2AF1, POU4F1, PPP2R5E, PRMT1, PRPF31, PRR7, PSMF1, PTH2R,
PTK7, PTMS, PTX3, PXDN, PXMP2, RAD23A, RAD23B, RCAN1, RCN2, RETREG1, RGS10, RGS2, RGS4, RHOB, RIPOR2, RNF130, RPRD1A, RRS1, S100A12, S100A8, S100A9, SDC2, SEC14L1, SEH1L, SELENBP1,
SGK1, SHMT2, SIRPA, SLC16A1, SLC1A3, SLC26A2, SLC2A1, SLC2A5, SLC38A2, SLC7A1, SLN, SLPI, SMAD1, SOX11, SPINT1, SPON1, SRD5A1, SRSF1, STUB1, TCF4, TCN1, TCTA, TEX10, TFF1, TGFB1,
TIAM1, TMEM14A, TMSB15A, TNNC1, TNNC2, TNNT1, TOP2A, TPD52L1, TSC22D1, TSEN34, UBE2M, UBE2S, USP7, VCAM1, VNN1, VOPP1, WDR7, YES1, YWHAH

Down-regulated or lower (247):
ABCA8 ACSL4 ADA ADAMTS1 ADIRF AEBP1 AFP AGTR1 AHR AKR1B10 AKR1C1 AKR1C2 ALDH1A3 ANK2 ANPEP APOD ARHGEF40 BAG2 BIRC3 BMP4 BPGM BPHL BST2 BTG2 C3
C7 CCL20 CCNA1 CD320 CDC42SE1 CDH19 CFB CFD CFH CHL1 CHN2 CIAPIN1 CIB1 CISH CLEC3B CLU CNOT4 COCH COL14A1 COL4A5 COL4A6 COLGALT2 COXFA4 CRABP1 CRYBG3
CTNNB1 CTSC CXCL1 CXCL5 CXCL8 CYCS CYP1A1 CYP1B1 CYP4B1 CYP51A1 DDIT3 DEFA5 DLK1 DMBT1 DNAJC6 DPEP1 DUSP6 EDN3 EEF1D ELF1 ELK3 ELOVL2 ENOPH1 EPN2 EVI5
F13A1 F3 FABP1 FADS1 FAT4 FBLN1 FBN2 FBXL12 FBXW12 FGFR1 FKBP9 FN1 FOXF1 FOXF2 FST GATA3 GPC3 GPM6B GPX2 GREB1 GSTK1 GSTM3 HAUS2 HERC5 HGF
HMGCS1 HNRNPH1 HSPA5 HSPA8 IARS2 IFI27 IFI44L IFI6 IFIT1 IFIT2 IFIT3 IFITM1 IGF2BP3 IGHMBP2 IKZF1 IL1A IL1R1 IL6 INSIG1 IPO13 ISG15 ISG20 ITGAV ITIH5 ITM2A
JAG1 JPT1 KAT2B KCNJ16 KDM5D KRT20 KRT23 KYNU L1CAM LAMB1 LCN2 LGALS1 LGALS3 LGALS3BP LPAR1 MAB21L2 MAGED2 MAN1C1 MATN2 MCAM MDK MEIS1 MEIS2 MFAP4 MGLL
MGP MMD MMP3 MPDZ MSMO1 MX1 MYH11 NBPF10 NEFH NEK3 NEU1 NGRN NINL NOTCH2NLA NPIPB3 NT5E NUP214 OAS1 OASL OGN OLFM4 OPHN1 PABPC3 PDZRN4 PEG3
PHLDA1 PIR PLAAT4 PLAC8 PLLP PNMA8A PRPF4 PTGDS PTGS2 PTN RBP1 RCBTB2 RNASE1 ROBO1 RPS4Y1 RRP8 S100A11 S100A2 SAR1A SC5D SCD5 SCUBE2 SDCBP SERINC5 SERPINA3
SERPINE2 SFRP1 SGCE SLC12A2 SLC16A4 SMYD3 SNAP25 SOAT1 SPINK1 SQLE SQOR SQSTM1 SRC SRPX STOM SYBU TBX3 TENT5A TF TFPI TGFBR2 TGFBR3 THBD THBS1 THSD7A
TIMP1 TIMP4 TIPARP TKTL1 TM4SF1 TMX4 TNC TNFAIP3 TPCN1 TRANK1 TRPS1 TUBB2A TXNIP TYRP1 UPK1A UPP1 VIM VPS28 WFDC1 ZNF160 ZNF586 ZNF721
